Organism: Homo sapiens
Source: CM4AI KOLF21J CRISPRi Gene Perturbation Atlas, Harmonizome

Up-regulated genes (213):
SIGLEC15, OR3A1, WASHC2A, BTN1A1, TEX26, KLB, FMO3, PPP1R2C, UPK3A, CLEC2A, C2CD4A, ATRN, WFDC1, TMEM238L, SFTPD, ZNF843, TRIM46, DPEP1, ZNF415, CCDC190, ZNF503, SPATA25, R3HDML, PDE1B, CREG2,
TMEM151A, TMPRSS13, KCNMB3, SLC28A2, CBX7, PLPBP, SNAPC5, SLC35G5, APOH, CTNNA3, LY6L, GH1, SYDE1, CALCA, AKAP3, TTC22, BBS5, RNF133, MUC6, LRRC14, C6orf118, CFAP53, NUTM2F, LRRIQ4, GDA,
SHISA7, ZNF714, HSPH1, GRAP, TNFSF4, ITGA10, TPBGL, OR52A5, MRPL9, EPS8, OR10A5, OLIG3, CIMIP2C, EMX2, GPR37L1, ADAM7, KRT80, C16orf86, CIMAP2, CHI3L2, C11orf91, KCNJ5, LRRC10B, CLEC19A, COPZ2,
APOC2, OR10A6, NR5A1, CD68, GDNF, MEIOC, LECT2, SYT15B, LRRC72, ANGPTL5, SLC22A13, IFITM10, ZFP42, MELTF, CIDEA, MST1R, PRH2, SCNN1D, XKR3, PTPN11, TRPC5OS, CD1C, SEC14L3, CFAP141, CMPK2,
RSPH10B, UQCR11, SPATA7, CTXN3, PTCD2, LRRIQ3, CA9, MYADML2, CCDC152, ATP2B3, RASGRP2, HEATR9, ZNF436, LEP, UCN, STX10, PATE2, TREML1, PDZRN4, C9orf72, HDHD3, RAB36, PDCD1, APOF, ATP6V0D1,
NPIPB15, C1QTNF9B, H4C12, PRB3, TYR, ZEB2, ADRA1B, PTDSS1, MINDY2, FBXW5, ANGPTL7, SH3TC2, GPR78, NUPR1, FANCD2, UBE2U, GRK7, OR14A2, TMEM225, PLA2G2C, TBC1D3I, COL7A1, MINDY4B, PRR4, EXOC1L,
TMEM161A, RPEL1, RTN2, LDB1, ZNF200, HTR3D, MFAP5, ACOX2, NIPSNAP3B, VPS25, NACAD, CD34, C11orf16, TAS2R30, GREM1, USP53, TRPM1, PARP12, DUSP10, HAAO, TMOD4, SAA2, CARNS1, MEIOB, ZC3H11C,
PGM5, SH3BP5, OR2T8, PRR22, FAM161B, TFF3, VSTM5, DNAH8, SLC46A3, BOD1L2, ART1, FAM9C, AMH, PSORS1C1, ASIC1, POLR1F, ULBP3, LCNL1, CASP8AP2, TCP11, MYCT1, HSD17B13, C22orf15, F7, COA1,
OR9H1, MMP13, TPPP3, KLRF1, CEP104, ALPK2, TMEM233, FFAR4, BCL6B, GLRA3, OR6F1, CPNE5, TMIE

Silenced gene: HOXC6
